CPC017 HT29 6H-bapta-am-10.0
Homo sapiens, Enrichr library LINCS L1000 Chem Pert

Set type: genes differentially expressed after treatment with a drug or compound
Resource: https://clue.io/

Up-regulated or higher (20):
- ABCA5 (ATP binding cassette subfamily A member 5)
- ACO2 (aconitase 2)
- ADH5 (alcohol dehydrogenase 5 (class III), chi polypeptide)
- AHNAK (AHNAK nucleoprotein)
- APOE (apolipoprotein E)
- ARRB2 (arrestin beta 2)
- ATP9B (ATPase phospholipid transporting 9B)
- BAP1 (BRCA1 associated deubiquitinase 1)
- C5 (complement C5)
- CD33 (CD33 molecule)
- CDC45 (cell division cycle 45)
- CDHR1 (cadherin related family member 1)
- CEP76 (centrosomal protein 76)
- DNAI2 (dynein axonemal intermediate chain 2)
- ERLIN1 (ER lipid raft associated 1)
- H2BC8 (H2B clustered histone 8)
- JUN (Jun proto-oncogene, AP-1 transcription factor subunit)
- PLCE1 (phospholipase C epsilon 1)
- POLD4 (DNA polymerase delta 4, accessory subunit)
- TLCD3A (TLC domain containing 3A)

Down-regulated or lower (10):
- ATP2C1 (ATPase secretory pathway Ca2+ transporting 1)
- OXCT1 (3-oxoacid CoA-transferase 1)
- LHFPL6 (LHFPL tetraspan subfamily member 6)
- CDKN1A (cyclin dependent kinase inhibitor 1A)
- DNAJB5 (DnaJ heat shock protein family (Hsp40) member B5)
- HBS1L (HBS1 like translational GTPase)
- PARM1 (prostate androgen-regulated mucin-like protein 1)
- AURKA (aurora kinase A)
- HMBS (hydroxymethylbilane synthase)
- LHCGR (luteinizing hormone/choriogonadotropin receptor)
